BRD-K14027855_-666_A375_6.0_h_10.0_um
Homo sapiens, Harmonizome dataset LINCS L1000 CMAP Signatures of Differentially Expressed Genes for Small Molecules

Set type: small molecule perturbation
Association: gene-small molecule associations by differential expression of gene following small molecule perturbation
Measurement: gene expression by L1000 assay

Increased expression (74):
1060P11.3, ACKR3, ADM, AK4, ALDOC, ATF3, AUTS2, BHLHE40, BNIP3, BNIP3L, C5AR1, CA1, CD86, CDKN1A, CELF2, CHI3L1, CHIC2, CKB, CLDN8, CSRP1, DDIT4, DUSP1, EGLN3, ENO1, F3,
FEZ1, GLRX, HBB, HILPDA, HMOX1, HSPA6, HSPH1, ID4, IDS, IGFBP3, IGHM, JCHAIN, KCNJ2, LPAR1, MT1E, MT1F, MT1M, N4BP2L1, NAMPT, NDRG1, NRIP1, P4HA1, PCK1, PDGFA, PDGFRA,
PFKFB3, PLPP3, PMAIP1, PTN, RIOK3, RNMT, S100A8, S100A9, SCGB1A1, SELENOP, SERTAD2, SHC1, SIK1, SLC16A3, SLC26A3, SLCO4A1, SMYD2, STC2, TNIP1, TXNRD1, UFM1, UGDH, VEGFA, WSB1

Decreased expression (16):
BAMBI C7 CEMIP2 CYP1B1 DHCR24 EBP HSPA1A KIF20A LAMB1 LAMP5 PPARG RPP25 RPS11 RRS1 SLC3A1 TIPARP
